# CPC008 HEPG2 6H-ncgc00167398-02-10.0

Organism: Homo sapiens
Source: Enrichr library LINCS L1000 Chem Pert
Set type: genes differentially expressed after treatment with a drug or compound
Resource: https://clue.io/

Up-regulated or higher (112):
ABHD2, ACSBG1, ACTL8, ADAM10, ADAM11, ADAM17, ADCY2, ADH5, ADRA1A, AGO2, AKAP1, AKAP8L, ALDOB, AMZ2, ANKRD12, ANXA2P1, ANXA2P2, AP1M2, AP3D1, APBB2, AQP1, ARG2, ARL4C, ASB4, ASIC2,
ASRGL1, ATP2B2, ATP5F1D, BCL6, BCR, BSPRY, BTN3A3, C11ORF48, CAPZA2, CASP6, CCDC106, CCHCR1, CCL18, CCL25, CCL5, CCR3, CD40, CD81, CD84, CDHR1, CENPS, CEP97, CHMP1B, CLN3, COQ8A,
CRKL, CRYGA, CRYGC, CSHL1, CTF1, CTRB2, DICER1, DNAI2, DNASE1L1, DUT, EHMT1, EIF3M, EP300, EPB41L2, ERAP1, ERLIN1, ESR1, EVI5, FGF5, FMO2, FPGS, GAS2, GCAT, GLUL, GRM1,
HEBP1, HEMK1, HLF, HLTF, HNF4A, HNF4G, HOMER2, HSP90B1, HSPH1, IGHM, JPT2, KIF5C, KIRREL1, LAP3, LDB3, LOXL1, MELK, MVB12B, NCKAP1, NREP, NUDT7, PHGDH, PKP3, PODNL1, PPIL2,
PTK2B, PTPRF, REEP5, RHOV, SH3BP5, SLC5A6, SMC1A, SYNGR3, TNK2, USP14, XYLB, ZNF586

Down-regulated or lower (51):
- ACTL7A (actin like 7A)
- AGXT (alanine--glyoxylate aminotransferase)
- ALOX5AP (arachidonate 5-lipoxygenase activating protein)
- AP3S2 (adaptor related protein complex 3 subunit sigma 2)
- APOOL (apolipoprotein O like)
- ARHGAP26 (Rho GTPase activating protein 26)
- ARHGAP35 (Rho GTPase activating protein 35)
- ASMT (acetylserotonin O-methyltransferase)
- ATF5 (activating transcription factor 5)
- ATP6V0E1 (ATPase H+ transporting V0 subunit e1)
- BABAM2 (BRISC and BRCA1 A complex member 2)
- BCAT2 (branched chain amino acid transaminase 2)
- BCL7A (BAF chromatin remodeling complex subunit BCL7A)
- BLOC1S1 (biogenesis of lysosomal organelles complex 1 subunit 1)
- CAPNS1 (calpain small subunit 1)
- CAPRIN1 (cell cycle associated protein 1)
- CCL22 (C-C motif chemokine ligand 22)
- CCR1 (C-C motif chemokine receptor 1)
- CD7 (CD7 molecule)
- CNIH1 (cornichon family member 1)
- CRYZ (crystallin zeta)
- DHX38 (DEAH-box helicase 38)
- DUSP3 (dual specificity phosphatase 3)
- DYNC1LI2 (dynein cytoplasmic 1 light intermediate chain 2)
- EGFR (epidermal growth factor receptor)
- EPAS1 (endothelial PAS domain protein 1)
- FAR2 (fatty acyl-CoA reductase 2)
- GALK2 (galactokinase 2)
- GRK6 (G protein-coupled receptor kinase 6)
- HESX1 (HESX homeobox 1)
- ICAM3 (intercellular adhesion molecule 3)
- KRTAP9-9 (keratin associated protein 9-9)
- LHFPL6 (LHFPL tetraspan subfamily member 6)
- LIMCH1 (LIM and calponin homology domains 1)
- LSR (lipolysis stimulated lipoprotein receptor)
- MIIP (migration and invasion inhibitory protein)
- NEU2 (neuraminidase 2)
- NPY (neuropeptide Y)
- NR2E3 (nuclear receptor subfamily 2 group E member 3)
- NRIP3 (nuclear receptor interacting protein 3)
- OR1D2 (olfactory receptor family 1 subfamily D member 2)
- PFKL (phosphofructokinase, liver type)
- PIN1P1 (peptidylprolyl cis/trans isomerase, NIMA-interacting 1 pseudogene 1)
- PSME2 (proteasome activator subunit 2)
- PVALB (parvalbumin)
- PVR (PVR cell adhesion molecule)
- TEAD3 (TEA domain transcription factor 3)
- TOX4 (TOX high mobility group box family member 4)
- WASHC3 (WASH complex subunit 3)
- XK (X-linked Kx blood group antigen, Kell and VPS13A binding protein)
- ZNF10 (zinc finger protein 10)
